Organism: Homo sapiens
Source: Enrichr library HDSigDB Human 2021
Set type: gene signatures collected for Huntington's disease research
Resource: https://www.hdinhd.org/

Genes (33):
- ADGRB3 (adhesion G protein-coupled receptor B3)
- ADH1A (alcohol dehydrogenase 1A (class I), alpha polypeptide)
- ADH1B (alcohol dehydrogenase 1B (class I), beta polypeptide)
- ADH1C (alcohol dehydrogenase 1C (class I), gamma polypeptide)
- ALX1 (ALX homeobox 1)
- AP5B1 (adaptor related protein complex 5 subunit beta 1)
- APOE (apolipoprotein E)
- BEGAIN (brain enriched guanylate kinase associated)
- CFAP36 (cilia and flagella associated protein 36)
- CHCHD2 (coiled-coil-helix-coiled-coil-helix domain containing 2)
- CHCHD2P9 (coiled-coil-helix-coiled-coil-helix domain containing 2 pseudogene 9)
- CTSF (cathepsin F)
- GABRA5 (gamma-aminobutyric acid type A receptor subunit alpha5)
- IL17RD (interleukin 17 receptor D)
- INSYN2A (inhibitory synaptic factor 2A)
- JRK (Jrk helix-turn-helix protein)
- LGR6 (leucine rich repeat containing G protein-coupled receptor 6)
- LY6E (lymphocyte antigen 6 family member E)
- LY6H (lymphocyte antigen 6 family member H)
- NEK11 (NIMA related kinase 11)
- NOP2 (NOP2 nucleolar protein)
- NWD2 (NACHT and WD repeat domain containing 2)
- P4HTM (prolyl 4-hydroxylase, transmembrane)
- PRSS30P (serine protease 30, pseudogene)
- REC8 (REC8 meiotic cohesin complex component)
- RPTN (repetin)
- SLITRK2 (SLIT and NTRK like family member 2)
- SLITRK4 (SLIT and NTRK like family member 4)
- THEM6 (thioesterase superfamily member 6)
- TSPYL3 (TSPY like 3)
- TSPYL5 (TSPY like 5)
- VPS13D (vacuolar protein sorting 13 homolog D)
- ZNF22 (zinc finger protein 22)

Set: Differentially Expressed Genes In Corrected NPCs Vs HD NPCs GSE93767
Study: GSE93767
